Gene list: CRCGN008_HEPG2_24H:M10
Species: Homo sapiens
Database: Harmonizome dataset Carcinogenome Chemical Perturbation Carcinogenicity Signatures
Description: barium chloride dihydrate 5.05 um perturbation at 24 h in HEPG2 (Carcinogenome)
Set type: small molecule perturbation
Association: gene-small molecule perturbation associations by differential expression of gene following small molecule perturbation
Measurement: gene expression by L1000 assay

Increased expression (31):
- NUDT9 (nudix hydrolase 9)
- CCNA1 (cyclin A1)
- ANO1 (anoctamin 1)
- UBQLN2 (ubiquilin 2)
- CIAO3 (cytosolic iron-sulfur assembly component 3)
- NMU (neuromedin U)
- MYLK (myosin light chain kinase)
- MLLT11 (MLLT11 transcription factor 7 cofactor)
- INPP4B (inositol polyphosphate-4-phosphatase type II B)
- HLA-DRA (major histocompatibility complex, class II, DR alpha)
- HDGFL3 (HDGF like 3)
- PNKP (polynucleotide kinase 3'-phosphatase)
- PRR15L (proline rich 15 like)
- CCL2 (C-C motif chemokine ligand 2)
- DMAC2L (distal membrane arm assembly component 2 like)
- CHN1 (chimerin 1)
- SSBP2 (single stranded DNA binding protein 2)
- TIAM1 (TIAM Rac1 associated GEF 1)
- ANO10 (anoctamin 10)
- TLR4 (toll like receptor 4)
- SOX9 (SRY-box transcription factor 9)
- CTSL (cathepsin L)
- CNPY3 (canopy FGF signaling regulator 3)
- ACP6 (acid phosphatase 6, lysophosphatidic)
- UGT2B28 (UDP glucuronosyltransferase family 2 member B28)
- RRS1 (regulator of ribosome synthesis 1)
- APBB2 (amyloid beta precursor protein binding family B member 2)
- FOS (Fos proto-oncogene, AP-1 transcription factor subunit)
- CGREF1 (cell growth regulator with EF-hand domain 1)
- OSBPL11 (oxysterol binding protein like 11)
- YTHDF1 (YTH N6-methyladenosine RNA binding protein F1)

Decreased expression (30):
PCNA, ZNF586, NGRN, CD320, NRIP1, HLA-DMA, GNAS, PRPF4, HSPA8, CHEK1, OXA1L, RNF167, ASAH1, ABHD14A, PCDHB3, PDS5A, DENND1A, ZSCAN9, GLOD4, NR4A2, KCNA5, BSG, PCDHB13, ZKSCAN7, FKTN,
NUP43, ZNF165, CCDC169-SOHLH2, CCN5, TCEA2
